Gene set: perphenazine-5698
Species: Homo sapiens
Database: Harmonizome dataset CMAP Signatures of Differentially Expressed Genes for Small Molecules
Set type: small molecule perturbation
Association: gene-small molecule associations by differential expression of gene following small molecule perturbation
Measurement: gene expression by microarray

Increased expression (99):
AJAP1 ANG ATF3 ATXN2L ATXN7L1 CCDC71 CEMIP CFAP69 CHRNA3 COL3A1 COPG2IT1 CRHR1 CXCR4 DDIT3 DLGAP1 DNAJB9 DUSP6 E2F5 EPM2A F2RL1 FDPS FEZ2 GAD1 GAST GEM
GP2 GPATCH3 HBB HIPK2 HMOX1 HPCAL4 HSPA6 IRS2 ISG20 KLHL24 KRT6B LEF1 LIF LPIN1 LRCH4 LRP12 MAFF MAGEB2 MALL MAP1B MIER2 MMP25 NDRG2 NIBAN1 NRG1
NT5E OLFM4 OR7A10 OSGIN1 PARP11 PAX2 PHLDA1 PKP1 PLCB1 PMAIP1 PPP2R2B RAI2 RAPGEF5 RASGRF1 RRBP1 SAT1 SBNO2 SLC1A4 SLC39A9 SLC67A1-AS SLC7A11 SOX9 SPTBN1 SPTBN2 STRA6
SULT1C2 TCP11L1 TDRKH TENT5C TMEM158 TMPRSS15 TNFAIP3 TNFRSF25 TNFRSF9 TPSG1 TRIB2 TRIM2 UBXN1 UPK3B UPP1 URB1 VLDLR VPS53 XYLB YIPF4 YY2 ZCCHC24 ZNF165 ZNF821

Decreased expression (96):
- C1orf105 (chromosome 1 open reading frame 105)
- GNB1L (G protein subunit beta 1 like)
- TMPRSS3 (transmembrane serine protease 3)
- GPR3 (G protein-coupled receptor 3)
- CDHR2 (cadherin related family member 2)
- CCDC85C (coiled-coil domain containing 85C)
- ZNF408 (zinc finger protein 408)
- PGBD5 (piggyBac transposable element derived 5)
- GSTA4 (glutathione S-transferase alpha 4)
- PRMT7 (protein arginine methyltransferase 7)
- DNM1 (dynamin 1)
- TBR1 (T-box brain transcription factor 1)
- HLA-DRB1 (major histocompatibility complex, class II, DR beta 1)
- IFIT1 (interferon induced protein with tetratricopeptide repeats 1)
- IFT70A (intraflagellar transport 70A)
- PODNL1 (podocan like 1)
- SYNC (syncoilin, intermediate filament protein)
- CYP26A1 (cytochrome P450 family 26 subfamily A member 1)
- BST2 (bone marrow stromal cell antigen 2)
- TRABD (TraB domain containing)
- APLP1 (amyloid beta precursor like protein 1)
- S100A2 (S100 calcium binding protein A2)
- AGMAT (agmatinase (putative))
- HOXD11 (homeobox D11)
- KYAT1 (kynurenine aminotransferase 1)
- EFNA3 (ephrin A3)
- SPINK5 (serine peptidase inhibitor Kazal type 5)
- LAX1 (lymphocyte transmembrane adaptor 1)
- PITX2 (paired like homeodomain 2)
- DRD1 (dopamine receptor D1)
- BCL11B (BCL11 transcription factor B)
- RGS19 (regulator of G protein signaling 19)
- LAIR2 (leukocyte associated immunoglobulin like receptor 2)
- FOXRED2 (FAD dependent oxidoreductase domain containing 2)
- CEP131 (centrosomal protein 131)
- NAGPA (N-acetylglucosamine-1-phosphodiester alpha-N-acetylglucosaminidase)
- ZBTB22 (zinc finger and BTB domain containing 22)
- CASS4 (Cas scaffold protein family member 4)
- CIC (capicua transcriptional repressor)
- CAPG (capping actin protein, gelsolin like)
- LRRC37A3 (leucine rich repeat containing 37 member A3)
- HPS6 (HPS6 biogenesis of lysosomal organelles complex 2 subunit 3)
- DNAJA4 (DnaJ heat shock protein family (Hsp40) member A4)
- SLC2A8 (solute carrier family 2 member 8)
- FAM131A (family with sequence similarity 131 member A)
- OAS3 (2'-5'-oligoadenylate synthetase 3)
- SLC37A1 (solute carrier family 37 member 1)
- BCL9 (BCL9 transcription coactivator)
- HTR1E (5-hydroxytryptamine receptor 1E)
- CAPN5 (calpain 5)
- HERC6 (HECT and RLD domain containing E3 ubiquitin protein ligase family member 6)
- PRELID3A (PRELI domain containing 3A)
- SLC35F5 (solute carrier family 35 member F5)
- ZNF862 (zinc finger protein 862)
- VPS33A (VPS33A core subunit of CORVET and HOPS complexes)
- FSTL3 (follistatin like 3)
- SLC9A2 (solute carrier family 9 member A2)
- ADAP2 (ArfGAP with dual PH domains 2)
- TASL (TLR adaptor interacting with endolysosomal SLC15A4)
- TGFB1I1 (transforming growth factor beta 1 induced transcript 1)
- TMEM212 (transmembrane protein 212)
- LONRF3 (LON peptidase N-terminal domain and ring finger 3)
- PDK4 (pyruvate dehydrogenase kinase 4)
- CCDC121 (coiled-coil domain containing 121)
- BMP4 (bone morphogenetic protein 4)
- RPGRIP1L (RPGRIP1 like)
- DGKE (diacylglycerol kinase epsilon)
- AKAP12 (A-kinase anchoring protein 12)
- IFI27 (interferon alpha inducible protein 27)
- RASSF8 (Ras association domain family member 8)
- RIN2 (Ras and Rab interactor 2)
- ZNF428 (zinc finger protein 428)
- ATP10D (ATPase phospholipid transporting 10D (putative))
- MYL5 (myosin light chain 5)
- STARD3 (StAR related lipid transfer domain containing 3)
- SPTLC3 (serine palmitoyltransferase long chain base subunit 3)
- PRR4 (proline rich 4)
- ERMAP (erythroblast membrane associated protein (Scianna blood group))
- MRM1 (mitochondrial rRNA methyltransferase 1)
- RNPEPL1 (arginyl aminopeptidase like 1)
- PGR (progesterone receptor)
- ACTL8 (actin like 8)
- KIAA0319L (KIAA0319 like)
- CIDEB (cell death inducing DFFA like effector b)
- TREM1 (triggering receptor expressed on myeloid cells 1)
- TMEM209 (transmembrane protein 209)
- HPN (hepsin)
- GLS2 (glutaminase 2)
- FURIN (furin, paired basic amino acid cleaving enzyme)
- OCA2 (OCA2 melanosomal transmembrane protein)
- ARHGEF26 (Rho guanine nucleotide exchange factor 26)
- ZNF675 (zinc finger protein 675)
- GASK1B (golgi associated kinase 1B)
- AKR1B1 (aldo-keto reductase family 1 member B)
- UNC93B1 (unc-93B1 regulator of TLR signaling)
- PHEX (phosphate regulating endopeptidase X-linked)
